Genes Up-Regulated In Influence Of Hdac4 Reduction On Expression In 9 Wk R6/2 HD Mice GSE38218
Mus musculus, Enrichr library HDSigDB Mouse 2021

Study: GSE38218
Set type: gene signatures collected for Huntington's disease research
Resource: https://www.hdinhd.org/

Genes (374):
Aamp Abcf1 Abcf2 Abhd16a Actl6b Adat3 Adgrf4 Agpat1 Agtpbp1 Ak1 Amigo1 Anapc5 Ankzf1 Anp32a Ap1g1 Ap2a1 Ap2m1 Ap3m2 Ap5s1 Aph1a Aplp1 Arf5 Arhgap27 Arhgef17 Arhgef4
Arl2 Ascl2 Asphd1 Asphd2 Atp6v0a1 Atp6v1g2 Atrip Atxn1l B4galt2 Baalc Babam2 Baz1b Bckdha Bcr Bet1l Bok C1qbp C1qtnf4 Cacnb1 Cacng3 Cadm3 Capns1 Casp7 Cavin2 Ccdc71
Cckbr Ccne1 Ccr9 Cd2bp2 Cdc26 Cdk2ap2 Cdk5 Cenpb Cfl1 Chchd10 Chp1 Chpf2 Clrn3 Clstn1 Cmtm5 Cnpy3 Cntfr Coro1b Cotl1 Cox6a2 Cox7a2l Cpe Cplx1 Cpxm2 Crb3
Crtac1 Cryl1 Csnk1d Ctnnb1 Ctsf Cttn Ctu2 Ctxn1 Cyb5b Cyp39a1 Dad1 Dap Dctn1 Dcxr Dhrs7b Diras1 Dnajc16 Dnajc8 Dnm1 Dnph1 Dohh Drg1 Edem2 Eif2b2 Eif3b
Eif5a Eif6 Ell Elp3 Emd Enpp5 Epb41l1 Epdr1 Ergic1 Exosc4 Fam187b Fam98c Fbxo22 Fetub Fez2 Fgfr3 Fgfr4 Fkbp1a Frzb G6pc3 Gas5 Gas7 Ggcx Gja1 Gla
Glyctk Gna15 Gnaq Gnat1 Gnl1 Gorasp2 Got2 Gpcpd1 Gtpbp1 Habp4 Hadh Hccs Hdac11 Hdhd5 Hint2 Hip1r Hmgb3 Hpca Hspa9 Idi2l Ikzf2 Ing4 Ivd Kcnh3 Kctd13
Klc1 Klhdc3 Klhdc4 Klhdc9 Klhl21 Lage3 Larp6 Lemd1 Lias Lsm10 Matk Matn4 Mbp Mchr1 Mcoln1 Med22 Mgst3 Mideas Mier2 Mif Miga2 Mpl Mrps16 Mta3 Mvk
Mydgf Napa Narf Nat8l Nckipsd Neu2 Ngdn Nhsl1 Nkain1 Nol9 Nr1d1 Nr1d2 Nrarp Nsmce1 Nsmf Nt5dc3 Nup54 Nup62 Nxph2 Oaz1 Oaz2 Ogfod2 Opa3 Otub1 Otulin
Pam Pdha1 Pdk1 Peak1 Pet100 Pex11b Pex16 Pex6 Pfkp Pgam2 Pgls Phf6 Phpt1 Pipox Pja1 Pkm Pkmyt1 Plekha2 Plk2 Plk5 Plpp2 Pnkd Podxl2 Polr3d Ppfibp1
Ppif Ppp1r16a Ppp2r1a Pqbp1 Prdm11 Prepl Prkar1b Prkci Prm1 Prpf19 Psap Psmd11 Psmd13 Ptdss1 Ptdss2 Ptges2 Ptk7 Ptms Pvr Pycr2 Rac1 Rad9a Raly Ramp1 Rbfox3
Rbm24 Rell2 Rhov Ripor2 Rita1 Rnf187 Rnf40 Rora Rprml Rps16 Rpusd1 Rragd Rrp1 Rtf2 S100a16 Samm50 Scamp4 Scamp5 Scand1 Sccpdh Sec16b Sel1l Sephs1 Shc2 Shisa5
Shmt1 Sirt5 Slc20a2 Slc25a19 Slc25a38 Slc27a3 Slc29a1 Slc35a2 Slc35b2 Slc3a2 Slc4a3 Slco2a1 Smim7 Sncb Snrpd3 Socs5 Spats1 Spryd4 Spsb3 Sptlc2 Sqstm1 Srm Srpx2 Ssx2ip St3gal1
St3gal3 St3gal5 Stard8 Stk32c Stx18 Stx1b Suds3 Sult4a1 Syde2 Tbl2 Tcf25 Tdg Thoc3 Thyn1 Timm17b Timm44 Tmed1 Tmem132d Tmem14c Tmem192 Tmem223 Tmem238 Tmem74b Tnfrsf19 Tomm6
Tpgs1 Trappc6a Trex1 Trim28 Trim37 Trmt1l Tspan7 Tspan9 Tspyl1 Ttl Ttll6 Tuft1 Txn2 Txnl4a Txnrd3 Tysnd1 Ube2g2 Ubl4a Ubxn7 Uqcrc1 Urm1 Usf2 Usp22 Utp15 Vamp1
Vamp2 Vangl2 Vash1 Vps11 Vps72 Vsx2 Vti1b Wdr5 Wdr5b Wrap53 Wsb2 Xtbd1 Ybey Yif1a Yif1b Ypel5 Ythdf1 Ywhag Zbtb45 Zcchc17 Zdhhc21 Zdhhc8 Zfp64 Zkscan3
